Set: GAK knockdown 96h HT29
Species: Homo sapiens
Database: Enrichr library L1000 Kinase and GPCR Perturbations
Set type: genes differentially expressed after knockdown, knockout, mutation or overexpression of the named gene
Resource: https://clue.io/

Up-regulated or higher (300):
E2F4, KCNA4, DNAH7, ZBTB40, SDHB, OR7C1, BLZF1, GNRHR, TAS2R9, POP1, GARRE1, SPATA31C2, TIAM2, GARNL3, CYP19A1, CCDC144A, ITGB3, PAPOLB, SPO11, TNFRSF10C, SCIN, IFNA5, MROH9, RFPL1S, OR1G1,
WIPI2, CLEC4E, PCNX4, PKDREJ, MTHFD2, ENOX1, OR3A2, CYLC1, CLBA1, NUDT7, USH2A, EVI5, CCT8L2, GALK2, TIAM1, PIK3R4, ASCL2, HERC3, PIGQ, KCNV1, PRO2012, SATB2, SLC6A2, C5AR2, NUP85,
TBC1D30, SOCS7, TSR3, SLC16A8, MYO7A, CDK12, KCNA10, GUCY1A2, OLAH, ADCYAP1R1, NPVF, INPP5K, CDY1, PLA2R1, IFT38, MINDY2, LRFN4, INVS, NDUFAF5, SLCO1C1, SNTB2, ATF7, CSTF1, PDGFB, CMKLR1,
UNC5C, OSGIN2, RPS20, RPS27, SLC5A4, SNORA21, TTLL5, MAB21L2, IQCE, CCP110, PDIA5, ATXN3, INSL6, C13ORF41, RGS7, OPRM1, ADCY10, SLC25A40, GIT1, RAB9BP1, UBN1, HRH4, SPAM1, RARB, STMN3,
AGBL3, AP5Z1, UBQLN3, MGC13053, TRPC3, SLCO1A2, CYSLTR1, LOC1720, NPHP4, NPHP1, CABP5, MORC1, IL17A, PLCH1, ZNF592, GPR6, RPLP1, RAD21L1, CFAP74, FCGR1A, WDR7, OR12D2, XCR1, TAAR2, IMPG1,
WDTC1, DRD1, RPL19, COX11, OR7E24, SLC9A2, ZKSCAN5, NCLN, NTN3, ANKRD26, ZNF355P, DPH2, PPEF2, SPACA1, OR2F2, ADAM29, AVPR1A, IST1, SCARB1, CHRNA6, RDH8, TRAV8-3, AP4E1, KNL1, GH2,
COL19A1, TEX12, RNF40, TLX2, TRMO, SP3P, VPS50, NSUN7, ZSCAN5A, MYH15, SLC25A30, DTWD1, GPR85, POU1F1, PLEKHB1, HAND2, MTOR, FAM182B, LOC441601, MASP1, TRMT44, MAGEB3, MAL, TIGD6, TEX15,
HNF1A, CDK7, GFM1, RECQL5, TRBC2, ZNF484, TBR1, FLJ11292, TRPV5, SOX30, KLHDC4, ERP44, SLC4A10, HTRA1, IKZF2, FPR2, CNR1, EPOR, STAMBPL1, GOLGA6A, TDRD1, RPL12, BBS10, CCDC30, PABPC1,
PCDH11X, DCLK2, INTS15, FOXD2, ZNF157, DDX43, HTR1E, CTAGE1, ANKRD36BP2, CASK, IQCH, GLI1, NMBR, SMIM2, CHRNB4, GRM6, CADPS, EBNA1BP2, NOS3, LCOR, KIAA0586, KIAA1661, SLC28A2, AKIRIN2-AS1, INHBC,
CGREF1, DMWD, ULBP1, TAS2R13, RAVER2, RNF185, GLP1R, PRKAG2, ZNF286A, NTSR1, NPY2R, CFAP43, BTK, GPR32, ROM1, BCL2, HNRNPA3P1, CWC25, TATDN2, H2BC13, PROZ, WRNIP1, CEBPB, RGS6, MCF2L2,
CDK13, MLNR, PCYT1B, SETD4, GPR135, DRD3, CT62, CST8, MYO7B, GPR25, MTNAP1, LINC00474, CDH9, DFFB, LINC00837, ANP32CP, GADD45B, TMOD2, CDH20, BAGE, PPIA, C2CD2L, FCGR2A, ENOX2, CEP162,
KDSR, MAPK8, TBX2, OTUD7B, ABCD2, LOC646934, ZMIZ2, ATF5, GLRA1, IQCK, PAPPA2, DPY19L1, LDHC, EXD3, UAP1L1, MGC4859, SYCE1L, S100A6, PHF1, CPEB1, FFAR2, RPS2P45, ZNF695, CALCR, ZBTB33

Down-regulated or lower (300):
SFPQ, AP2A2, ZPR1P1, ZMYM6, SLC1A6, PES1, EWSR1, OMP, GRIN2C, PLEKHH3, SNCB, ATF2, PRDM14, SPTBN4, ARHGAP1, WNT3, LOC220077, PMS2P4, CHAF1A, ASMTL-AS1, PAX7, PADI4, TUBGCP2, ZNF335, OBSCN,
CHRNA4, DST, CEND1, VWA7, ARSD, MTHFR, RBM5, IL9R, FFAR3, SMG7-AS1, ACKR2, TBX5, SSTR5, CACNB1, GJA8, SEMA7A, PPIL6, ABCC8, CABP2, IKZF1, UTF1, LRRC3, PDE12, OR2B6, MAU2,
POU4F3, KLK14, LMTK2, DLX4, HOXB8, HTR4, CA7, UPF1, P2RX6, CACNA1S, MSH6, EFCC1, MAGEC3, EPHA3, KRTAP1-3, NKX6-1, KCNC1, PCSK7, TUB, ZNF407, CTRC, PTK2B, CCKAR, CROCCP3, IGH,
TP53AIP1, LOC100130741, POM121L2, CSRP1, SSTR1, AP4S1, ZBTB7B, CRYBG2, GOSR2, GNRH2, SOS2, ZNF682, USP22, MMP17, INE1, ECH1, ADAM22, KRT12, SOX21, RAI1, KIR2DL1, PCDHA3, RSPH6A, PITX3, ZNF614,
ACTN3, RBFOX2, ALPI, PKD1, CDON, MIP, QRICH1, PLEKHG6, FBXW4P1, NXPH3, KLHL22, PCNA, UPK3A, CAST, KCNJ9, GLI2, ACHE, SYNPO2L, LRTM1, TFDP3, MUSK, KCNE1, CRYBB3, OR10J1, NCAPH2,
TNNI3K, TAPT1, CPNE6, CASP10, LAMB4, NIPAL3, GNG13, LMO1, CEMP1, KCNQ2, LOC100131298, PPP1R37, TMSB4Y, SAG, TOX4, RBBP9, LDB3, CAV3, HIRIP3, SLC13A4, HCRT, H3-4, MTRF1L, POLDIP3, PPP2R3B,
POU6F2, GPC1, TACR3, MYF5, THPO, CATSPERG, CDX4, CHMP4A, PREX2, NFRKB, OTOF, FBXL8, NDOR1, PCDHA2, FBXO42, JPH3, TIMM9, VENTX, LENEP, CRB1, USP27X, MAFK, NCR2, PRKCE, SLC6A9,
HES2, TLE1, CASP3, SBF1, RASGRP2, SPTB, PWAR5, HOXC13, YME1L1, PLCB2, TOLLIP, CAPN11, PRLH, THTPA, CELA2A, HOXA6, NTN1, LILRP2, PRRG2, RPS6KA6, IGLV6-57, TTTY14, ZNF142, GSTCD, ZNF549,
OSBPL7, ATPAF2, ALX4, ADCK2, MYF6, HLA-DRB4, PAX4, LRIT1, FOXE3, ATG10, HTR3B, LIMD1, DENND5A, IL21, NRAP, MVB12B, RIPK1, VAX2, LOC100505870, INSRR, GAST, JPH2, WSCD2, SLC12A4, DSTYK,
GJA5, R3HCC1L, CD58, RFX3, RPL3L, IFNA6, ZZEF1, ACTR10, TPSD1, EXOG, HNF4A, DNM2, TOPBP1, ADRA1A, TOP3B, PLXNB2, CTAGE11P, RPS3A, NEURL1, CCDC177, LLPH, ADAM18, MCHR1, ZNF202, PNMA3,
CDK1, TULP1, RIN3, CCAR2, MYH4, PKLR, NEUROD2, LPAR2, PIK3C2B, ENOPH1, VPS16, GNG3, SPEN, SCN1B, CMA1, SLC25A12, RAPSN, PAX3, NEU3, SGSM3, PRO2964, SLC4A5, GABRB2, SH3BP2, UCP3,
ELAC1, CRYGA, ADRA1D, GNPDA1, EIF4G2, EMILIN2, CACNG1, TECTA, PLLP, CDH8, ZMYM5, DBF4B, EFNA2, APOBEC2, MANBA, CHRND, CHEK1, HOXA4, EPB41L4A-DT, LZTS1, GUCA2B, DKFZP434A062, ATP2B2, WBP4, TRPC2
